# BRD-K37722208

Organism: Homo sapiens
Source: Harmonizome dataset LINCS L1000 CMAP Chemical Perturbation Consensus Signatures
Set type: small molecule perturbation
Association: gene-small molecule associations by differential expression of gene following small molecule perturbation
Measurement: gene expression by L1000 assay

Increased expression (53):
- BRPF1 (bromodomain and PHD finger containing 1)
- CBR3 (carbonyl reductase 3)
- MYBPC1 (myosin binding protein C1)
- REV3L (REV3 like, DNA directed polymerase zeta catalytic subunit)
- CLASP1 (cytoplasmic linker associated protein 1)
- PDHA1 (pyruvate dehydrogenase E1 subunit alpha 1)
- TUBG2 (tubulin gamma 2)
- POLE (DNA polymerase epsilon, catalytic subunit)
- PPIP5K1 (diphosphoinositol pentakisphosphate kinase 1)
- FLAD1 (flavin adenine dinucleotide synthetase 1)
- GATA3 (GATA binding protein 3)
- HOMER2 (homer scaffold protein 2)
- RAD54L2 (RAD54 like 2)
- NCKIPSD (NCK interacting protein with SH3 domain)
- EML2 (EMAP like 2)
- RNF167 (ring finger protein 167)
- QPCT (glutaminyl-peptide cyclotransferase)
- HMBOX1 (homeobox containing 1)
- NPY1R (neuropeptide Y receptor Y1)
- PLCL1 (phospholipase C like 1 (inactive))
- KIF2C (kinesin family member 2C)
- OVOL2 (ovo like zinc finger 2)
- PAX5 (paired box 5)
- KCNK7 (potassium two pore domain channel subfamily K member 7)
- UQCRC1 (ubiquinol-cytochrome c reductase core protein 1)
- CENPM (centromere protein M)
- HAUS5 (HAUS augmin like complex subunit 5)
- TCIM (transcriptional and immune response regulator)
- ANKZF1 (ankyrin repeat and zinc finger peptidyl tRNA hydrolase 1)
- KNTC1 (kinetochore associated 1)
- WBP11 (WW domain binding protein 11)
- POU2F1 (POU class 2 homeobox 1)
- SPTAN1 (spectrin alpha, non-erythrocytic 1)
- DDIT3 (DNA damage inducible transcript 3)
- PIK3C2B (phosphatidylinositol-4-phosphate 3-kinase catalytic subunit type 2 beta)
- TOP2B (DNA topoisomerase II beta)
- BTBD3 (BTB domain containing 3)
- DMPK (DM1 protein kinase)
- BDH1 (3-hydroxybutyrate dehydrogenase 1)
- SYMPK (symplekin scaffold protein)
- ERCC3 (ERCC excision repair 3, TFIIH core complex helicase subunit)
- SETD5 (SET domain containing 5)
- LCE2B (late cornified envelope 2B)
- GORASP1 (golgi reassembly stacking protein 1)
- RETREG3 (reticulophagy regulator family member 3)
- TM9SF3 (transmembrane 9 superfamily member 3)
- PIP5K1A (phosphatidylinositol-4-phosphate 5-kinase type 1 alpha)
- LIG1 (DNA ligase 1)
- LRPPRC (leucine rich pentatricopeptide repeat containing)
- DHTKD1 (dehydrogenase E1 and transketolase domain containing 1)
- JAM2 (junctional adhesion molecule 2)
- CASZ1 (castor zinc finger 1)
- SUPT16H (SPT16 homolog, facilitates chromatin remodeling subunit)

Decreased expression (42):
- NUP93 (nucleoporin 93)
- CDIP1 (cell death inducing p53 target 1)
- IREB2 (iron responsive element binding protein 2)
- MYL6 (myosin light chain 6)
- TREH (trehalase)
- TRIM21 (tripartite motif containing 21)
- PAK1 (p21 (RAC1) activated kinase 1)
- AKAP5 (A-kinase anchoring protein 5)
- KISS1 (KiSS-1 metastasis suppressor)
- CYRIB (CYFIP related Rac1 interactor B)
- RASAL2 (RAS protein activator like 2)
- RPAP2 (RNA polymerase II associated protein 2)
- CDHR2 (cadherin related family member 2)
- SLC3A1 (solute carrier family 3 member 1)
- ANXA4 (annexin A4)
- SLC52A1 (solute carrier family 52 member 1)
- PSMF1 (proteasome inhibitor subunit 1)
- BTBD8 (BTB domain containing 8)
- FAM32A (family with sequence similarity 32 member A)
- ARHGAP22 (Rho GTPase activating protein 22)
- SOX11 (SRY-box transcription factor 11)
- DGKB (diacylglycerol kinase beta)
- RSF1 (remodeling and spacing factor 1)
- NUDT21 (nudix hydrolase 21)
- NECAB2 (N-terminal EF-hand calcium binding protein 2)
- CAPN2 (calpain 2)
- VCX2 (variable charge X-linked 2)
- KHDRBS2 (KH RNA binding domain containing, signal transduction associated 2)
- SLC10A2 (solute carrier family 10 member 2)
- PPIC (peptidylprolyl isomerase C)
- ACOX1 (acyl-CoA oxidase 1)
- CDKL1 (cyclin dependent kinase like 1)
- CLIC1 (CLIC family member 1)
- CPPED1 (calcineurin like phosphoesterase domain containing 1)
- NCOA2 (nuclear receptor coactivator 2)
- KDM8 (lysine demethylase 8 (putative))
- CLNS1A (chloride nucleotide-sensitive channel 1A)
- THAP12 (THAP domain containing 12)
- MAP3K1 (mitogen-activated protein kinase kinase kinase 1)
- PDYN (prodynorphin)
- ZNF253 (zinc finger protein 253)
- PAFAH1B2 (platelet activating factor acetylhydrolase 1b catalytic subunit 2)
